Organism: Homo sapiens
Source: Enrichr library LINCS L1000 Chem Pert
Set type: genes differentially expressed after treatment with a drug or compound
Resource: https://clue.io/

Up-regulated or higher (56):
CLGN, RFX1, ASMTL, RENBP, FN1, COL10A1, CGGBP1, ETF1, SFN, CUL9, ARMH3, ERC2, CHD5, SRPK3, CPNE6, ARRB2, PDLIM4, SSTR3, CPOX, EGOT, CDH4, CDHR1, LDB3, RFPL2, EHMT1,
AHNAK, COL11A1, ADAMTS2, FBLN1, ADM, CACNB1, BACE1, SLC3A2, H4C4, ANK2, PLXNA1, ERAP1, GBE1, ATG3, RGS5, ERLIN1, CCHCR1, SLC22A1, CCL5, ABHD2, ADAMTS6, HOXA11, FAM135A, C6orf62, CTRB2,
RASGRF1, SLC38A6, CBX8, AP2S1, PLXDC1, ARHGEF16

Down-regulated or lower (62):
ACO2, ACOX1, ALDH1A3, ANKRD26, AOX1, ARHGAP35, ATF4, ATG3, ATP2A3, ATP5MJ, ATP6V0E1, ATP9A, ATXN2L, BAD, BAZ2A, BBX, BTBD7, CAPRIN1, CD163, CD7, CFLAR, CHGA, CLEC16A, CLTB, CNPY2,
DBI, DECR2, DR1, FASTKD1, GAR1, GRM4, H2BC8, HBB, HSPG2, HUS1, IFT74, INF2, ING1, ISG20L2, ITGB5, KIF18B, KNG1, MARS1, MSX1, NPM1, NPY, NR3C1, PATJ, PNLIPRP2, PPP2R3C,
PPP2R5B, PRDM5, PTPRF, QARS, ST3GAL5, ST3GAL6, TBC1D1, WASHC3, XK, ZNF821, ZNF83, ZNF862

Gene list: CPC005 A549 6H-piribedil dihydrochloride-10.0
